Organism: Mus musculus
Source: Enrichr library Gene Perturbations from GEO
Set type: genes differentially expressed after knockdown, knockout, mutation or overexpression of the named gene
Resource: http://www.ncbi.nlm.nih.gov/geo/

Up-regulated or higher (381):
Aldob, Steap4, Ermp1, Sigmar1, 2010003K11Rik, Lipa, Glud1, Acat2, Ptma, Rpl34, Ccl9, Slc25a5, Jund, Sdc1, AW112010, Ifitm2, Eif6, Myl12b, Lgals3bp, Ifitm3, Ghitm, Rplp2, Tubb2a, Snx3, Rplp1,
Ldha, Shfl, Fkbp1a, Gm5526, Hp, Tmsb4x, Ostc, Tmt1b, Lap3, Cd9, Serpinc1, Rpn1, Dbi, Tuba1b, Slpi, Gapdh, Rpn2, Actg1, Rpl13, Gpx4, Hamp, Ifi27l2b, Ttpa, Gstm3, GM20253,
Cltc, Tmem176b, Saraf, Serping1, Psmb5, Cdhr5, LOC100503055, Tm6sf2, Srsf5, H2bc4, C2, Rplp0, Fasn, Gm19579, Rpl17-ps10, Alas1, Egr1, Ndufa11, Rela, Fgb, C1qc, Adh4, Cers2, Ces1g, Cox19,
Tmem150a, Slc6a13, Slc25a3, Plin2, Igkv6-23, Hmgcs1, H2bc13, Sgk2, Atxn10, Rps29, Insig2, Pfn1, Atp5pb, Rps27l, Mrpl12, Hbb-b1, Sult1a1, Rpl41, Cox7a2, LOC100504949, Gng5, Tmem176a, Mbl2, Id3, Pdia3,
Apol9b, Lpl, Serinc3, Spp1, Tm4sf4, Aprt, Tgm2, Sparc, Crip2, Akr1b1, Orm1, Fdps, Itm2b, Pcyt2, Gsta2, Acp5, Myl12a, Ptgds, Krt18, Lgals1, Rpl28, Bsg, Taldo1, LOC100044627, Myl6,
Reln, Aldh1a7, Grn, Sprr1a, Ywhah, Ppia, Rarres2, S100a10, Ninj1, Lcn2, Crot, Acaa1b, Pnpla7, Rhob, Itih3, Ambp, Col3a1, Calr, Mpeg1, Ly6d, Rack1, Ndufa2, Fgl1, Ftl1, Arpc2,
Rdh9, Tpm4, Tlcd4, Clec4f, Ass1, Psmd8, Fmo5, Pnpo, Atp6v0c, Cd81, Pygl, Htatip2, Atp5f1a, Mcfd2, Gpx1, Rbp1, Ndufa3, Lgmn, Lyz2, Mtarc1, Ppa1, Ctsz, Hexa, C4bp, Ccnd1,
Ctsb, 3930401B19Rik, Rab5if, Nadk, Sptan1, Trf, Ethe1, Saa2, Abcb11, Mrpl16, Arpc3, Cpne3, Itm2c, C6, Rpl31-ps12, Cystm1, Elovl5, Polr2l, Gsta4, Cyp2c39, Rexo2, Clint1, Ctsl, Eno1b, Chdh,
Atf5, Sat1, Septin9, Neat1, Errfi1, Psap, Cd36, Atp5mj, Tnfrsf1a, Rpl23a, Pcyox1, Eif3f, Rps12, Apoc2, Hpx, Lamp1, H3f3b, E430024C06RIK, Eno1, Laptm4a, Hspb1, Comt, Apoa4, H3f5, Actb,
Rhou, Litaf, Fn1, Gstt1, Chmp5, Idh2, Gnai2, Dhcr24, Bst2, Npc2, Capns1, Vamp8, Pnp, Psme1, Tmsb10, Cstb, Uox, Fth1, Esd, Cnn3, Rps17, Dstn, Cat, RAB1, Igfbp7,
Cfl1, Idi1, Anxa5, Ero1a, Sema4g, Gclm, Mfge8, Atox1, Gm6788, Cox5a, Rras, Acsl5, Ost4, Rtn4, Slc2a2, Gstk1, Gm16374, Calm2, Gstm1, Rnf145, Slc39a4, Rpl12, Apof, Sqstm1, Lgals9,
Scd1, 1200015M12Rik, Fga, H2-Q10, Ehhadh, Clu, BC031181, Mup3, Ctss, Aplp2, Etfbkmt, Ndfip1, Arhgdia, Clpx, Dynll1, Angptl3, Pglyrp2, Gc, Tpi1, Morf4l2, Cdh1, Psen2, Slc3a1, Bgn, Pgam1,
Mgp, Chchd2l2, Cnppd1, Rpl35, Serpina10, Cd74, Bhmt, Aqp8, Cox6b1, Txn1, Gpi1, F2r, Tax1bp3, Ctsd, Fbp1, Pla2g12b, Cp, Fmo1, Lrg1, Gm12191, Akr1a1, Hhex, Bckdhb, H2-D1, Nid1,
Shisa5, Atp5f1b, Rpl22l1, Slc16a1, Hacd2, Pgk1, Uqcrh, Nfe2l2, Gstm2, Dcn, Mup7, Ddx1, Cd5l, Saa1, Mdh2, Cyp2a12, Chchd2, F2, LOC100503721, Rpl17-ps9, Gm10269, C1qa, Ssr3, Gabarap, Ephx1,
F9, Ctdsp1, Cyp2c38, H2-K1, Lsr, Ugdh, Actn4, Pemt, Nipsnap3b, Ctsa, Cyp3a11, Krt8, Rps7, Gm3150, Gsta1, Spint2, Selenof, Ptms, Coxfa4, Lyz1, Cryz, Lum, Calm1, Cst3, Slc25a22,
Pigr, S100a11, Mif, H2-Aa, Ndufc1, Tob1

Down-regulated or lower (219):
H6pd, Alb, Ces3b, Pon1, Inhca, Cyp8b1, Cyp2c50, Cyp27a1, Chchd10, Kyat3, Glo1, Hao1, Acsl1, C8g, Gm5805, Plekhb1, Rps27rt, Ces1f, Rps6-ps4, Nudt7, Tcp1, Cdo1, Mup5, Ttr, Gne,
Npr2, Hspa5, Saa4, Apoa1, Cyp3a25, Agt, Cyp2d13, Hsd11b1, Plpp3, Leap2, Grhpr, Acat1, Plg, Uba52, Ugt3a1, Igfbp2, Ndrg2, Ces2a, Ppp1r3c, Fetub, Rpl36, Rgn, Sdc4, Cyp2d9, Slc38a3,
Itih4, Ghr, Alad, Herpud1, Ppara, Mug3-ps, Gys2, Vkorc1, Slc22a1, C8b, Fads1, Upp2, Dgat2, Oaz1, Fermt2, Dio1, Slc22a30, Dpyd, Rpl11, Reep6, Slc22a7, Cox4i1, Serpina1b, Cyp1a2, Sun2,
Rps23, Rps28, Ahcy, Ddt, BC021614, Slc25a23, Akr7a5, Gnmt, C9, Acadsb, Ugt2b5, Gstp1, Elovl3, Ces1d, Slc25a47, Retsat, Abca8a, Hmgcs2, Stard10, Abcb4, Rpl26, Rcl1, Ang, Gm8225, Cpn2,
Hebp1, Aldh1a1, Rpl35a, Asl, Cyp2c23, Arg1, Mup10, Aldh9a1, Qdpr, Cyp2d10, Csad, Serpine2, Amy1, Dnase2a, Lifr, Gm4076, Cyp2c54, Dbp, Nat8f1, Ttc36, Scap, Pipox, Uqcrb, Apoa2, Eci2,
Cebpa, Mcm10, Sdhb, Abcd3, Etfb, Msrb1, Apoc4, Lect2, Azgp1, Wfdc21, Slco1b2, Ca3, Ugt3a2, Adtrp, Cyp2c29, Rnase4, Serpina1c, Pgrmc1, Cyp2e1, Mug1, Kng1, Ttc39c, Thrsp, Creld2, Gjb2,
Igfbp4, Stmp1, Tmbim6, Hibadh, Fah, Slc37a4, Bnip3, Sult5a1, Dcxr, Pck1, Apom, Higd1c, Ugt2b1, Aqp9, Ndufb9, Inmt, Serpina3m, Keg1, Sord, Hsd3b5, Cyp2a5, Mat1a, Hpd, Akr1c6, Ephx2,
Pxmp2, Klkb1, Akr1c14, Ces1c, Ces1e, Haao, Aox3, F11, Serpina6, Upb1, Cyp4v3, Fabp1, Slco1a1, Eef2, Acadvl, Hacd3, Pzp2, Slc27a2, Serpina3k, Gsta3, Igfals, Rps27a, Tuba4a, Hagh, MARC2,
Afm, Glul, Cyp4f14, Cps1, Cyp2d26, Acsm1, Rps18-ps6, Hsd3b2, Tdo2, Igf1, Cela1, Serpina1a, Cyp7b1, Pank1, Slc10a1, Pah, Gpld1, Mtss1, Nat8f2

Gene set: Abcb4 KO mouse GSE4612 sample 313
Study: GSE4612
